Organism: Homo sapiens
Source: Harmonizome dataset Tahoe Therapeutics Tahoe 100M Perturbation Atlas
Set type: drug perturbation
Association: gene-drug perturbation associations by differential expression of gene following drug perturbation
Measurement: gene expression by RNA-seq

Increased expression (100):
- VCL (vinculin)
- VEGFA (vascular endothelial growth factor A)
- EEF2 (eukaryotic translation elongation factor 2)
- NPM1 (nucleophosmin 1)
- RPL3 (ribosomal protein L3)
- TNFRSF21 (TNF receptor superfamily member 21)
- BHLHE40 (basic helix-loop-helix family member e40)
- AREG (amphiregulin)
- FTH1 (ferritin heavy chain 1)
- HSP90AB1 (heat shock protein 90 alpha family class B member 1)
- KRT18 (keratin 18)
- LOC102724023 (glutamine amidotransferase class 1 domain containing 3B)
- RPLP0 (ribosomal protein lateral stalk subunit P0)
- CALR (calreticulin)
- FOS (Fos proto-oncogene, AP-1 transcription factor subunit)
- HSPA8 (heat shock protein family A (Hsp70) member 8)
- ERRFI1 (ERBB receptor feedback inhibitor 1)
- P4HB (prolyl 4-hydroxylase subunit beta)
- EEF1A1 (eukaryotic translation elongation factor 1 alpha 1)
- PDLIM5 (PDZ and LIM domain 5)
- MYO1E (myosin IE)
- LAMA4 (laminin subunit alpha 4)
- ANXA1 (annexin A1)
- PRAG1 (PEAK1 related, kinase-activating pseudokinase 1)
- PPP1R15A (protein phosphatase 1 regulatory subunit 15A)
- RPL7 (ribosomal protein L7)
- DDIT4 (DNA damage inducible transcript 4)
- EIF1 (eukaryotic translation initiation factor 1)
- UBC (ubiquitin C)
- MYH9 (myosin heavy chain 9)
- BRD2 (bromodomain containing 2)
- TMSB4X (thymosin beta 4 X-linked)
- GADD45A (growth arrest and DNA damage inducible alpha)
- NCEH1 (neutral cholesterol ester hydrolase 1)
- EIF4B (eukaryotic translation initiation factor 4B)
- BNIP3L (BCL2 interacting protein 3 like)
- TRIB1 (tribbles pseudokinase 1)
- MBNL1 (muscleblind like splicing regulator 1)
- EGR1 (early growth response 1)
- PCBP2 (poly(rC) binding protein 2)
- S100P (S100 calcium binding protein P)
- RPS3 (ribosomal protein S3)
- IFRD1 (interferon related developmental regulator 1)
- GDF15 (growth differentiation factor 15)
- SLC2A1 (solute carrier family 2 member 1)
- RHOA (ras homolog family member A)
- KRT8 (keratin 8)
- TPM3 (tropomyosin 3)
- HBEGF (heparin binding EGF like growth factor)
- RND3 (Rho family GTPase 3)
- CYP51A1 (cytochrome P450 family 51 subfamily A member 1)
- PRPF8 (pre-mRNA processing factor 8)
- HERPUD1 (homocysteine inducible ER protein with ubiquitin like domain 1)
- ARF4 (ARF GTPase 4)
- ZSWIM6 (zinc finger SWIM-type containing 6)
- PICALM (phosphatidylinositol binding clathrin assembly protein)
- RAPGEF2 (Rap guanine nucleotide exchange factor 2)
- TUFT1 (tuftelin 1)
- APLP2 (amyloid beta precursor like protein 2)
- CLDN4 (claudin 4)
- ATF4 (activating transcription factor 4)
- OCLN (occludin)
- ATF3 (activating transcription factor 3)
- SPTBN1 (spectrin beta, non-erythrocytic 1)
- MARS1 (methionyl-tRNA synthetase 1)
- TJP1 (tight junction protein 1)
- OASL (2'-5'-oligoadenylate synthetase like)
- EMP1 (epithelial membrane protein 1)
- LIPH (lipase H)
- MKNK2 (MAPK interacting serine/threonine kinase 2)
- NR4A1 (nuclear receptor subfamily 4 group A member 1)
- MUC6 (mucin 6, oligomeric mucus/gel-forming (gene/pseudogene))
- JUN (Jun proto-oncogene, AP-1 transcription factor subunit)
- RPL4 (ribosomal protein L4)
- EFNB2 (ephrin B2)
- RPS12 (ribosomal protein S12)
- POLR2B (RNA polymerase II subunit B)
- ATP2B1 (ATPase plasma membrane Ca2+ transporting 1)
- RSL1D1 (ribosomal L1 domain containing 1)
- RACK1 (receptor for activated C kinase 1)
- FOSB (FosB proto-oncogene, AP-1 transcription factor subunit)
- FZR1 (fizzy and cell division cycle 20 related 1)
- EXT1 (exostosin glycosyltransferase 1)
- ARIH1 (ariadne RBR E3 ubiquitin protein ligase 1)
- MACF1 (microtubule actin crosslinking factor 1)
- SLCO1B3-SLCO1B7 (SLCO1B3-SLCO1B7 readthrough)
- EZR (ezrin)
- MACC1 (MET transcriptional regulator MACC1)
- DSPP (dentin sialophosphoprotein)
- UNC13B (unc-13 homolog B)
- SRRM1 (serine and arginine repetitive matrix 1)
- ITPRID2 (ITPR interacting domain containing 2)
- EIF4G2 (eukaryotic translation initiation factor 4 gamma 2)
- ATP1A4 (ATPase Na+/K+ transporting subunit alpha 4)
- PACSIN2 (protein kinase C and casein kinase substrate in neurons 2)
- ACSS2 (acyl-CoA synthetase short chain family member 2)
- SPTAN1 (spectrin alpha, non-erythrocytic 1)
- RORA (RAR related orphan receptor A)
- SFTPA2 (surfactant protein A2)
- GAREM1 (GRB2 associated regulator of MAPK1 subtype 1)

Decreased expression (100):
GAPDH, ATP1B1, NPSR1, TPT1, PTMA, SLC12A2, NALF1, HSP90AA1, TMSB10, CEMIP, ALCAM, RPL35A, ACTG1, AGAP1, NDRG1, HSP90B1, RPS6, RNF43, SMYD3, CD55, GMDS, PPARG, PRSS3, ITGA6, FHIT,
TNS4, GPHN, PDE4D, RPL34, PTPRR, RPLP1, ONECUT3, JMJD1C, ANTXR2, GRIN2B, ESYT2, S100A6, IMMP2L, FERMT1, CD46, FAT1, EHBP1, APBB2, HNRNPA2B1, CCND1, YWHAZ, UBE2H, NFIA, PELI1, CEACAM5,
ANXA2, FLNB, GCC2, DEK, SH3D19, PTBP3, RREB1, ACTN4, CALM1, TMEM123, KCNK1, SAMD5, TBC1D5, LPP, DLG1, AHNAK, HMGA1, FOXP1, PPP2R2A, PARP4, TPM4, RPS24, RPS8, EIF5B, S100A10,
ITFG1, DDX5, SAMD12, ZNF292, SMARCC1, PERP, CD2AP, GREB1L, SLC7A11, CD44, PTEN, ARHGAP32, RPS21, IER3, ARHGAP5, PGK1, ITPR2, FTL, TBL1XR1, FAF1, TM9SF3, AGR2, ZMYND8, LRBA, FBXW7

Gene list: Aspirin_LS 180
Aspirin perturbation in LS 180 cell line (Tahoe Therapeutics)
